PTEN_DELETION_GDS2446_59_human_HCT116 colon cancer cells
Homo sapiens, Harmonizome dataset GEO Signatures of Differentially Expressed Genes for Gene Perturbations

Study: GDS2446
Link: http://www.ncbi.nlm.nih.gov/geo/query/acc.cgi?acc=GDS2446
Set type: gene perturbation
Association: gene-gene associations by differential expression of gene A following perturbation of gene B
Measurement: gene expression by microarray

Increased expression (252):
AASDHPPT, ABCG5, ABHD3, ADD1, AFG3L2, AKAP10, AKR1C3, ALDH1A3, ALG3, AMBN, ANKRD28, ANO2, APOF, APOL3, ARF5, ARHGDIB, ARHGEF1, ARMCX5, ASCL2, ATP2A3, ATP5F1B, BBC3, BCL2A1, BTC, C3orf36,
CACNA1C, CAMKV, CAPNS1, CARHSP1, CBX3, CCDC69, CCL16, CD40LG, CD55, CD9, CDC37, CDH16, CFHR2, CHD1, CHRDL1, CLCA3P, CLCA4, COMMD9, CPA4, CUEDC1, DAZAP2, DCTN3, DDX23, DEFB126, DENND2A,
DHX29, DNA2, DNAJA3, DRD1, DRD4, EDIL3, EHF, ELN, EMG1, EMP3, EPB41L5, EPHA7, ERCC3, ERN2, EXOC6B, F11, FAM50A, FBXO28, FCGR2B, FGF14, FOXC2, FRMPD4, FYCO1, GABRQ, GASK1B,
GCM2, GCNT2, GK3, GLRA2, GMIP, GMPR2, GNG10, GPC3, GPN2, GPR183, GSTM1, GVINP1, GYS2, H3C7, HPGDS, HRAS, HTR1B, ICAM3, ICAM4, IFI44, IKZF2, IL32, IL9, IMPG1, INSL5,
ITGA1, ITGA4, ITIH2, KCND2, KCNJ1, KCNJ13, KCNV2, KLHL20, KLHL28, KLRC3, KLRF1, KRTAP2-4, LAMP1, LAPTM4A, LEMD3, LIPG, LMNA, LPAR4, LRP10, LRRC14, LZTR1, MAGEB4, MAGI1, MAN2A2, MANSC1,
MAP3K8, MAPK9, MC3R, MCF2L2, MEAF6, MEG3, MELTF, MGC4859, MIR622, MKRN3, MMP1, MMP10, MRPL13, MTA2, MYL5, NAALAD2, NACA2, NAG18, NAMPT, NDEL1, NID2, NIPBL, NLGN1, NLGN4Y, NOL4,
OR2F2, OR2H2, OSGIN1, P2RY2, PAK2, PCNP, PDE6D, PFKM, PGM3, PIGF, PIGG, PILRA, PLCB4, PLEKHG6, PLN, PLXNA3, PNLIP, PNN, POU3F4, PPEF2, PPT1, PRKAA2, PRKAG1, PRKY, PRPS1,
PRR16, PSMD2, PTP4A1, PTX3, RASSF4, RBM22, RETREG1, RFXAP, RGS10, RHOBTB1, RING1, RNF38, RPE65, RPL27A, RPL7, RPS5, RSAD2, RYK, SASH3, SCN1A, SDK2, SERPINA5, SERPINA7, SH3BGR, SH3BP2,
SIDT1, SLC12A8, SLC16A5, SLC25A31, SLC2A4, SLC46A3, SLCO4A1, SLITRK3, SMURF1, SPIB, SPOCK1, SRD5A3, STAP1, STATH, STRA6, STX18, SUMO1, SYCE1L, TAF15, TFDP3, THADA, TM4SF5, TM9SF3, TMEM47, TMEM87A,
TNFRSF10C, TNFRSF4, TSEN34, TTC21B, TTC39A, TXNDC15, TYW1, UBAC1, UBE2B, UBN1, VENTXP1, WIF1, YWHAB, ZBBX, ZBTB7B, ZNF157, ZNF253, ZNF254, ZNF282, ZNF510, ZNF549, ZNF562, ZNF668, ZNF80, ZNF839,
ZPBP, ZYX

Decreased expression (210):
ST6GALNAC2, ADAM12, TRPM4, PWP1, PTGER1, NRTN, CLEC2B, CAPZA2, RAB15, GOSR1, RPS4Y1, RIT2, SCGN, MEGF8, H3C2, CACNG1, KNL1, SAMSN1, SF3B5, CDC27, ZNF492, ARHGEF7, GPR3, SSTR1, MMS19,
NDOR1, MRM1, DGUOK, MMRN1, PSG11, RGS1, H2BC8, HLCS, SGCG, ROGDI, SENP2, KLHL11, HTR4, MTHFD2, CBY1, COPZ2, PYGM, DDX5, FSCN1, CORO2B, NDUFC2, SOD2, FIS1, ESF1, GSC2,
RAB3IL1, BAGE, PARP11, COL17A1, MT1M, PPP1R13B, ZNF493, MOSPD1, ELANE, CEBPA, SLC6A8, CYP20A1, CSH2, OMP, KDELR2, PELI2, GTF2H1, MEX3C, FOXL2, ZFY, TOX3, GK2, ANKRD1, VPS50, TCF3,
CCNJ, CES2, FABP6, BTF3P11, BTBD7, CLCC1, CADM1, PELP1, SLC5A12, LOC100507630, TRPM3, HTR2B, STAB2, APBB1IP, TTC12, SIM2, RGS2, HOXB13, POU2AF1, ZC3H11A, SCAI, TMED10, EBAG9, FAM169A, CYP4A22,
ATN1, POF1B, DUSP2, NRBF2, ARHGAP44, CD14, ASCC1, FN3KRP, CDK18, RNF138, IFNA8, TNFRSF1B, PLEKHO1, TRAF2, ITGAL, ZSCAN18, GFM1, OGA, SSTR5, NME1, GMEB1, CYP11B2, FOXH1, OXTR, RPS7,
IFT27, RARS2, BMP4, TACC1, PPP1R3A, ZNF451, REPS2, LRRC2, SMO, PFDN4, STOML2, GPR22, TGFBI, RGR, PCDHA10, THAP12, TMSB4Y, EXOSC1, SNRPN, RPL22, TCF7L1, OGDHL, GJA1, F9, SPAG16,
SNAP91, BCORL1, NUDT18, RPL19, FEZF2, AKAP5, ZNF331, RPS25, SELENOP, GANAB, DDX3Y, MGA, MAP4K3, RPL11, IRAK3, RAG2, RPN1, ATP2C2, FRS2, DTX4, FRMD1, PTGFR, TULP1, VPS28, EIF1AY,
FCGR1A, PLAG1, ROBO1, H2AC11, GYPE, SPINT2, IZUMO4, ARG1, CLEC7A, LY75, GPC5, PSMA2, PPIA, USP9Y, ID2B, TEX13B, RBM4, CLCA2, STEAP4, TRIM58, DECR1, BARX2, HDAC7, SYT2, KIAA0509,
FES, ANP32A, IGFBP1, TSHZ2, TIGD6, PTPRN, TMF1, DNAH7, MRPL23, TNIP2
